Organism: Homo sapiens
Source: Harmonizome dataset LINCS L1000 CMAP Chemical Perturbation Consensus Signatures
Set type: small molecule perturbation
Association: gene-small molecule associations by differential expression of gene following small molecule perturbation
Measurement: gene expression by L1000 assay

Increased expression (326):
ZNF771, LOC283683, CAMK1, MATK, ACSM1, SULT1B1, BCL7C, NDUFA9, MZT2A, CCDC57, TEX264, MOB3B, CENPX, LINC01587, CGB3, PCDHA10, CERS4, CEACAM3, DBF4B, NUBP2, EMC9, DGCR6L, GPS1, SLC6A12, HMX1,
TRMU, TXNRD2, FANCC, VWA5A, FBXL15, ZNF362, CLSTN3, SPAM1, NYX, MUC3A, NBR2, ADRA2B, H2AC18, TXN2, ATOH1, SMPD2, MRPS11, KIR3DL1, TM7SF3, RASSF1, PRRG2, TACO1, CNPY4, ZMAT5, POP4,
BRME1, LYL1, SLF2, CHRNB2, TMEM143, VRTN, AMH, TRMT2B, E2F4, SHARPIN, SSNA1, MRPS15, CYB561D2, SLC25A10, ST3GAL4, TUSC2, HSF4, CTSW, OR7C2, HMGB3, CENPO, GATC, ASPSCR1, SLC25A23, CRYBB2,
HAPLN2, SSTR3, H2AC14, VWA7, ABO, APRT, MYCNOS, NDUFB8, CAPN11, WDR76, TNFSF10, ATP8B4, IDH2, DIPK2B, ALOX15B, SIL1, UQCR10, PRR34, NPIPB3, UNKL, GPR157, OXLD1, SLC22A14, YJU2, GJA3,
WDR25, TSKS, TRPM8, ALPI, HYI, TYROBP, SGTA, IGFLR1, ANGPTL4, CENPM, TRPV6, NDUFS7, GGTLC1, ACSF2, RAB40AL, PTDSS2, S1PR5, LIM2, CDH3, CRYBB3, ZNF76, POM121L2, FAABTP, ROM1, AMOT,
CLEC10A, ZNF205, ARVCF, CCIN, LSM7, FSCN2, ABHD11, SLC10A2, FBXO2, ZBTB44, ZMYM1, FN3K, NCF4, SLC2A4, PVT1, DOK3, TEX13B, SPTBN4, CGA, AQP7, H2AC13, DHX58, EYA4, P2RY6, RTEL1,
GRM4, OR3A3, OSGEP, MORN1, NDUFB11, TMEM51, AVP, CEND1, TXNRD3, PSPN, MFSD11, PIGQ, TMEM53, ATOX1, DCXR, RPS6KA1, THOP1, PFDN6, BNC2, ELP5, ZSCAN2, KCNMB4, CCNJL, TSSC4, PRDM12,
GINS4, MRPL23, ZNF221, TST, AKR7A3, GATA3, REM1, CLN6, PLEKHJ1, GFER, ELP6, PGPEP1, HTR3A, DOLK, FDXR, NUDT18, TMUB2, MYDGF, SNCG, SPAG4, LGALS9, H1-3, PARD6A, MYBPC3, SNX17,
H2AC25, NCAPH2, GPER1, WNT7A, SIVA1, ESR2, CLDN6, ATP5MC1, PXMP2, HROB, TAAR5, IFIT5, ARMC7, SPN, NMUR1, CNP, GGT1, SUOX, TTC38, VAMP5, ACBD4, NECAB3, SLC35F6, ZNF551, MMP17,
GSTZ1, PDE6A, INHA, GRK1, CCT8L2, NDUFA7, FSD1, CRTAC1, TREM2, KIFC3, CPNE6, RALGPS2, PRY, LINC00623, FAM120C, CCDC9, CRYBB2P1, AAAS, SLC16A3, AGBL5, TK1, TMEM223, ARHGDIG, HACL2, NOD1,
GJA4, BAD, NDUFS3, FKBP8, LEPROT, ZMPSTE24, CITED1, SAP30BP, ANKRD2, NPFFR1, ZNF785, PART1, GP1BB, PRIM1, SIGLEC9, KIAA1614, MRPL41, UNG, B3GALT5, OPRD1, CYP11B2, C1orf35, ATP5F1D, PRKAG1, PITX3,
NDUFB7, ST6GALNAC2, TMEM161A, ABCB8, HELLS, MED18, MIPEP, IL9R, NRIP2, INO80D, CRYBB1, H4C1, CBX8, CRACDL, BCL2L10, FABP6, EPN1, MRPL46, SLC68A1, R3HCC1, QPCTL, BBLN, TNFSF14, ING4, LRP2,
TMEM62, UCN, RAB4B, ZNF562, SLC7A10, LSM14A, IL18BP, TMEM59L, RHBDD3, CCL24, PIGB, TP53TG5, MCRS1, IFI35, ORC1, RPS28, HOXB1, MRPL58, PGAP2, H2BC13, LMAN1L, KIR2DL1, TIMM13, MRPS7, RHOC,
SNAPC2

Decreased expression (195):
OXSR1, TXNRD1, MBTPS1, RAB6A, HIPK1, B4GALT4, MCFD2, XBP1, HSP90B1, ATP2A2, ARHGEF2, NCKAP1, ATRN, ACBD3, SCAPER, BHLHE40, SGMS1, JAG1, SERTAD2, ANKS1A, PDIA5, GFPT1, SEC24D, SLC36A1, ENC1,
POGK, DDIT4, SH2B3, TRIB1, GOLGA4, ARCN1, NUMB, AKAP9, POFUT2, DOCK9, NOAZFP, TNFAIP1, SEC24B, COL5A1, HIVEP1, ATP2B1, NDEL1, GORASP1, TGOLN2, BACE1, CDV3, PAPSS1, LTN1, UGP2, SEC31A,
SEC14L1, SORBS2, SF3A1, LARP6, IQSEC1, VEGFA, TPR, CKAP4, PPP2CB, HSPA5, PTPN11, P4HA2, DUSP2, CLCN3, MPRIP, PPFIA1, MAPK1IP1L, MCM2, RAF1, GTPBP2, RALBP1, BTN2A1, IVNS1ABP, SLC43A3, TTC3,
RAB5A, C11orf24, BLTP1, MEX3C, CHORDC1, NR0B2, DUSP5, WIZ, WAC, RAP1A, DSG2, ZBTB18, PLK3, PCBP1, RAPGEF2, SLC2A3, KCTD5, RCOR1, FAM3C, SERP1, LBH, ARHGAP26, MID1IP1, SLC43A1, SMC4,
NPIPA1, SARS1, DOK4, PLAGL2, TMED7, KDM5B, CNKSR1, DENND5A, OLFML3, FOSL2, HMG20A, MAGEC1, GOLGA5, ZNF783, GLS, KTN1, TPP2, PJA2, ATAD2B, MARCKS, MAP1A, HTRA2, RIOX2, PKM, IBTK,
SNAPC1, DOCK10, GRB14, MAP2K1, INTS12, EHD1, PER1, HSP90AB1, AMPD2, TJP1, IGF2R, ASB1, CDK5R1, CBX1, TMEM131, PDGFRA, ELL, TCF4, RANBP9, ZBED4, ODC1, SERPINH1, SERINC1, GRK5, DENND4B,
AHCTF1, STC2, NCOA1, HSPA13, ADAM12, NSD3, PKNOX1, KDELR2, ATP1A1, NID1, BBS1, USP7, SAP30, VGLL3, MNT, KIFAP3, PODXL, UPF1, SYNE3, MAGEA3, UBXN2B, SYNJ2, UBE2K, EPB41L2, CDC42BPB,
MAP1B, ITSN2, CBLB, PDXDC1, JARID2, SSH1, CYP2C19, PLAAT1, TMED5, LMO7, TAB2, MPHOSPH10, DST, AFTPH, YARS1, UTP3, SLC38A2, TFG, DSP, YTHDC1

Gene set: BRD-K45398957
